Gene list: Astrocyte-enriched Genes In Mouse Cortex PMID25186741
Species: Mus musculus
Database: Enrichr library HDSigDB Mouse 2021
Study: PMID:25186741
Set type: gene signatures collected for Huntington's disease research
Resource: https://www.hdinhd.org/

Genes (39):
Pla2g3 Mlc1 Gdpd2 Slc6a11 Itga7 Slc4a4 Hgf Fgfr3 Aqp4 Ppp1r3c Cbs Bmpr1b Sorcs2 Nwd1 Ptx3 Paqr6 Lrig1 Sox9 Itih3 Egfr Grhl1 Tnc Ccdc80 Abcd2 Grm3
Cth Entpd2 Slc14a1 Otx1 Kcnn3 Fmo1 Plcd4 Slc30a10 Chrdl1 Atp13a4 Phkg1 Aifm3 Fzd10 Aldh1l1
